Set: BF-32-CI54_10uM
Species: Homo sapiens
Database: Harmonizome dataset NIBR DRUG-seq U2OS MoA Box Gene Expression Profiles
Description: Dose=10uM (Novartis)
Set type: drug perturbation
Association: gene-drug perturbation associations by differential expression of gene following drug perturbation
Measurement: gene expression by RNA-seq

Increased expression (5):
- TPI1 (triosephosphate isomerase 1)
- PPDPF (pancreatic progenitor cell differentiation and proliferation factor)
- DDIT4 (DNA damage inducible transcript 4)
- HSPB1 (heat shock protein family B (small) member 1)
- PGK1 (phosphoglycerate kinase 1)

Decreased expression (1):
- TGM2 (transglutaminase 2)
